Assess Antipsychotic Use Dementia GSE149611 2
Homo sapiens, Enrichr library RNAseq Automatic GEO Signatures Human

Study: GSE149611
Set type: genes differentially expressed between conditions of a GEO RNA-seq study

Up-regulated or higher (250):
MIDEAS, MYADM, ARHGAP4, ABCB8, NEURL4, PLEC, FOSL2, TNFRSF12A, ULK1, FZR1, LOC102724560, MCL1, ADAMTS7, FHL2, FOS, ZFP36, HSPA1B, C19orf47, FILIP1L, ADAMTS1, AC112497.1, ZFPM1, MAFF, PER1, NFKBIZ,
RHOT2, EPHA1, H1-10, GMIP, CCDC124, DUSP1, ARMC5, C11orf96, ZNF444, DHX37, TSC22D3, SPATA25, SLC52A2, LRP3, FOXI3, AMH, DPYSL4, AMOTL2, TNRC18, DUSP8, NR4A3, LLGL2, CTD-3138B18.4, NPEPL1, GPR3,
DOT1L, NBEAL2, MAPK8IP3, SPATA2L, TBL3, ZBTB47, ATF3, MAMDC4, ARHGAP33, NACAD, DGKQ, H2AX, NR1H2, DUSP10, QTRT1, PKD1, BRME1, SCUBE1, CLUH, PLXNB3, CAPN15, C1QL1, INTS1, TONSL, SULT1A1,
RHOB, NAPRT, MICALL2, CASKIN2, HPCAL1, LAMA5, KCNJ2, ACAP3, MAP3K11, RP11-321N4.5, ARHGAP27, NPM1P40, FASN, RGS16, FMC1-LUC7L2, RABGGTA, KLHL17, GADD45A, ERF, TSC2, CASKIN1, PLK2, SAMD11, IER2, RP11-452N17.1,
USP20, CH507-42P11.8, PPP1R37, EGR3, ZC3H12A, DUS3L, SLC25A48, B3GALT4, KIF26A, KLF2, LRRC4B, PTGS2, CHPF, LRRC8A, TRAF4, ARC, SH3GL1, LONP1, SRF, ADAMTSL2, ANAPC2, WDR90, JUN, ATF5, VGF,
ABHD17A, ZNF653, EGR2, RTEL1-TNFRSF6B, AGPAT2, TSSC4, PRKAR1B, MIB2, SYCP3, ZYX, RABL6, EPHA2, CHTF18, MAFK, VPS37B, TMEM259, SIVA1, ACTB, PKMYT1, RAVER1, MYO15B, SPRY1, PHOX2A, PIDD1, KCTD17,
RCE1, CCN1, ARFGAP1, FAM53C, MAN2C1, SLC10A3, CEP131, SERTAD1, ATP6V0C, BTG2, EDN1, PPP1R15A, PKN3, EGR1, TUBB3, UBALD1, C19orf48P, HBEGF, NEDD9, DEPP1, ARHGDIG, NDOR1, ZNF668, FUT1, TENT5A,
CORO1B, LIME1, TMEM201, DCAF15, PTCD1, CD248, EFHD2, GEM, LMF2, DUSP5, ASL, ID1, EMILIN1, KLF6, CCDC78, STK11IP, REXO1, FOSL1, ID4, SLC7A5, LRWD1, PITPNM1, PCNX3, KRT80, SPIRE2,
SBF1, CARD9, GLYCTK, CSRNP1, RP11-1212A22.1, ARHGDIA, MAP1S, TYK2, GTPBP6, PIGQ, CNN2, FOSB, SERPINE1, SMTN, MROH6, TELO2, ARSA, SF3A2, BRAT1, ZNF628, GAA, TPRN, HR, FLNC, RHPN1,
KLLN, MED16, EPPK1, DCUN1D3, NR4A1, CSRP1, JUNB, SPRY2, AGRN, SCARF2, CORO7, RREB1, ENGASE, NPAS4, IER3, SCAF1, SBNO2, LRRC45, TP53I13, CKB, CCDC106, CLCN7, LENG8, PRR22, RP5-1187M17.10

Down-regulated or lower (250):
AC006509.7, AC011043.1, AC097374.2, ACVR2A, AK4, AP1S2, AP3M2, APPBP2, ARL14EP, ARRDC4, ATG12, BBS12, BET1, BIVM, BMI1, BORA, C12orf76, C18orf54, C2CD5, C5orf34, CACUL1, CASP8AP2, CCDC28A, CCNG2, CD164,
CDC37L1, CEP44, CEP57, CH17-264B6.4, CIBAR1, CLK1, CLK4, CMTR2, COA5, CREG1, CROT, CTD-2207O23.12, CTD-2561J22.2, CUL4B, CXXC4, CYBRD1, DCAF17, DCP2, DCUN1D4, DDIT4, DGKE, DIMT1, DNAAF2, ETAA1, ETNK1,
EYS, FAM199X, FAM3C, FANCF, FASTKD3, FGF23, FNBP4, FNTA, FOXN2, FSD2, GAD1, GCA, GID4, GLYAT, GNRH1, GOLPH3L, GOPC, GTF2IP1, H4C15, HBP1, HCG27, HDIP1, HOMEZ, HSD17B7P2, IGIP,
INSIG2, IQCB1, ITM2B, JRKL, KANSL1L, KCTD6, KHDC4, KLHL24, KLRA1P, KRCC1, LDHAP4, LRRC34, LRRC37A2, LUC7L3, MAB21L1, MAT2B, MCEE, MFSD8, MICU2, MITD1, MOSPD2, MSMO1, MTERF2, MTERF3, MYB,
NAPEPLD, NHLRC3, OTX1, PAPOLG, PCDH18, PCDHA2, PCMTD1, PDCD4, PDK4, PEX11A, PGRMC2, PIERCE2, PIGF, PLEKHA8P1, PMS1, POLI, PPP1R3D, PPP2R5A, PRKAB2, PRPF39, PTPN4, PUS7L, PWWP2A, RASL11B, RCAN3,
RCN1, RDH14, RGPD6, RMI1, RMI2, RNF141, RNF146, RNPC3, RP11-15J10.1, RP11-168A11.4, RP11-255H23.2, RP11-326A19.5, RP11-481A20.10, RP11-762I7.5, RP13-1032I1.10, RPE, RRAS2, RSBN1, RSRP1, RUMY1, S1PR5, SCAND3, SEPSECS, SESN1, SESN3,
SIKE1, SKIDA1, SLC16A9, SLC22A23, SLC25A36, SLC25A40, SLC25A46, SLC36A4, SLC38A9, SLC46A3, SNAI2, SOX2, SRP9, SSPN, STEAP2, TAF1A, TAF1D, TGIF1, THAP5, TIGD1, TIGD4, TIGD7, TMEM100, TMEM126B, TMEM161B,
TMEM263, TMEM41B, TMEM81, TMX3, TP53INP1, TRIM60P18, TSPAN2, TTC14, TTC9C, TUBD1, USP44, USP45, USPL1, VCPIP1, WDCP, WDR5B, YPEL5, ZBED5, ZBED8, ZBED8L, ZBTB26, ZBTB41, ZC3H6, ZC3H8, ZCCHC9,
ZFC3H1, ZFP14, ZFP3, ZFP62, ZKSCAN3, ZKSCAN4, ZMYM1, ZMYM5, ZNF132, ZNF174, ZNF181, ZNF182, ZNF2, ZNF214, ZNF230, ZNF248, ZNF25, ZNF302, ZNF33B, ZNF354B, ZNF382, ZNF391, ZNF449, ZNF485, ZNF493,
ZNF512, ZNF519, ZNF525, ZNF555, ZNF563, ZNF566, ZNF572, ZNF594, ZNF605, ZNF606, ZNF607, ZNF610, ZNF615, ZNF616, ZNF626, ZNF658, ZNF680, ZNF682, ZNF761, ZNF780A, ZNF791, ZNF816, ZNF823, ZNF85, ZRANB2
